Set: Vemurafenib_A-427
Species: Homo sapiens
Database: Harmonizome dataset Tahoe Therapeutics Tahoe 100M Perturbation Atlas
Description: Vemurafenib perturbation in A-427 cell line (Tahoe Therapeutics)
Set type: drug perturbation
Association: gene-drug perturbation associations by differential expression of gene following drug perturbation
Measurement: gene expression by RNA-seq

Increased expression (100):
SCD ACTG1 HSP90AB1 HSP90AA1 RAB7A P4HB CALR AKAP12 EZR ERO1A ANXA1 EGR1 POTEF CCN2 EEF2 ZNF638 PDIA3 RPS2 POLR2A MKI67 HSPA8 HSP90B1 VIM TPM3 EIF3A
LOC102724023 ANKRD17 GOLGB1 HNRNPU YEATS2 SRRM2 SON KMT2D SMC1A EIF4G1 AKAP9 BRD2 KTN1 SFPQ RPL3 RPS6 HUWE1 SMC4 SERPINB2 SIK3 NPM1 GBE1 PSMD11 BRD4 DNAJC5
ARID1A LUC7L3 CTNND1 RAB1A DNAJA1 ARIH1 SUPT16H APLP2 SRSF3 KIF5B PRRC2C MYADM HSPA9 UBXN4 SETX FLNA P4HA1 RBM25 MSN PDIA6 EEF1A1 INO80 PPP4R3B LDHA SEMA3C
PLOD2 JUN SLK HDGF FOSB PKM KDM2A PPP1R15A HNRNPC TRIO TBK1 AP3D1 HMGCS1 RPS12 HNRNPA1 HERC4 CDK2AP2 PGK1 BOD1L1 UBR4 BNIP3L NOP58 DDX5 DCAF8 TCP1

Decreased expression (100):
PDE4D SLC2A3 NLGN1 CELF2 PCDH7 TMSB10 STARD4 ERRFI1 MYL12B CXADR ADGRG6 MDM2 HMGA2 AREG CLDN1 SEMA3A IMMP2L RPS24 SLC38A2 IFIH1 ROBO2 AHNAK NABP1 CARD16 RPL23
PABPC1 ZNF804A RPL19 MTAP ZNF217 PDE4B MED13L NDUFV2 TFPI RPLP0 EGLN1 DCBLD2 HNRNPA2B1 TEAD1 VCL CDK17 NHSL1 TENM3 ERC1 BCHE NEK7 H1-0 SMURF2 DKK1 GARS1
RERE ELP4 NUCKS1 RPS21 APBB2 RIMS2 RASAL2 MGAT4C GASK1B BIRC6 MARCHF6 RPL35A RTN3 TPT1 ITGB1 GNB1 OXR1 LMO7 NAP1L1 RPS16 VTI1A MAP3K2 ATP5F1B VPS8 AHR
PPP6R3 BIRC2 HSPA5 FNDC3B PHF3 VDAC1 RAD51B AXIN2 ZMYM2 IL6ST UBE2E2 POU2F1 CDC42SE2 CCT4 PDGFC TMEM123 EDARADD RPS3 RNF13 NFAT5 TGIF1 EIF4A2 IPMK TEAD4 ALDH1A1
